Organism: Homo sapiens
Source: ChEA3 benchmark signatures
Content: genes that go up after a single transcription factor is knocked out, knocked down or overexpressed (GEO study)

Genes (284):
KDM6A, ITPRID2, SLC4A2, VIL1, OR6C3, RBM6, SKA1, ACVR1, SAMHD1, RAB40A, U2AF2, MLLT6, LRRN1, IARS2, ARID5B, PI4KAP2, MS4A10, ACIN1, OR2G6, RHOU, HSPA1A, ITPRID1, SNORD93, FAM171B, MIR299,
LCE1A, USP29, EPN3, SCGB1D1, PLEKHH1, MAPK11, GEMIN5, ACTR5, BUB1B, ATP1A2, FLNC, SUN1, UCN2, CCDC142, ZNF311, IFNA16, ARSF, CT83, TSC22D4, CACNG1, FBXO40, HMGCS2, MIR380, GTSF1, PIDD1,
EFNB2, FIGNL1, STK35, EPO, SCN10A, RNF175, STAB2, CCDC89, TMEM63B, RANBP9, CELF6, MIR139, LYSMD1, TERC, ZFX, MAP3K5, NKX6-1, RRP1B, MAP1LC3BP1, LINC00968, SAMD4B, TRPM7, CLDN11, SUCLG2-DT, GOLGA5,
MAP2K2, GPT, DPYSL2, PITX3, MIR9-3, HOXD3, AARD, MTHFSD, HOXC12, CAPN1, ACTR3, RGS4, SV2A, NUDT12, RNF187, PRPF8, HSFX1, RBL2, IRF2BPL, TBC1D4, KPNA4, POLA1, DHX36, H4C9, HERC3,
LTB4R, ASB14, RBP2, ZNF707, SBDS, GOLGA8B, RNASE3, PRUNE2, MEG9, CCK, MIR1262, FADS2, ZPLD1, NCAPD3, HES6, CDON, POLE3, MESD, PPP1R17, ESRRA, HPYR1, TMCO5A, SRRM1, GUCD1, KCNU1,
DGKG, SLC5A5, CNOT12, COPG1, FLNA, CDC73, LCE2D, ADCYAP1R1, NUP160, DOCK1, USP9Y, TNIK, MTREX, FGD4, SIN3A, PABPN1, MIR1278, PLAC4, OR7G3, WFIKKN2, EIF4B, ADAMTS1, MIR614, HOXC11, PIK3CB,
RB1, MIR1269A, NLK, IQCF3, HSPE1, SNORD113-9, GOLPH3, ARVCF, MCCC2, HCFC1, GATA3, SHISA6, ANXA3, GNG12, HIF1A, SOX9, ATAD2, MAF1, CREB3, ZNF862, CRKL, PTGDS, MIR514A2, GRHL2, GSR,
NRN1, SLC9D1, RDH10, TMEM119, CLPS, REST, MIR27A, WBP1L, GATAD2A, DNMT1, SLC7A14, THRAP3, OACYLP, TMED2, FAM114A2, DCAF4L2, POPDC2, OSBPL10, MAP3K14, FUBP3, PRODH2, PNMA1, PIP5K1B, STK11IP, CCNF,
SPOCK2, FSTL1, MARCHF4, KRTAP21-2, PCP4L1, MYBPHL, GALNT10, KRTAP9-9, IL1R1, WNT7A, SLC52A1, EFNB3, SUPT16H, POLR2B, IGSF10, NEK9, EPYC, OR1Q1, MOB1B, UHRF2, IREB2, SNX9, H2AC14, CYP4F22, INGX,
HSP90AB1, SUDS3, UGT3A1, HSPA1B, OR6M1, PWWP2A, MIR374A, CLINT1, ASXL3, LINC00028, TOP2B, LINC00459, PDZD8, HSF1, TRIM16L, WNT6, TSPYL1, RENBP, LIPH, TBL1XR1, DNAJC14, KRT75, API5, GHRH, TOP1P2,
CDC42SE1, CARD9, ZNF574, MAMSTR, FAM178B, ABCD3, SNAI1, WEE2, MYBL2, LINC00358, NUDT19, ODAD3, NCAPD2, MSL1, MYH9, HECW2, PRR4, OR2Y1, PITRM1, PRSS16, DZANK1, MIR182, GATA2, MIR889, PGM2,
RBP4, OR6K6, ADAM9, SUFU, TGFB3, SOS1, SH3PXD2A, MIR1468, IGSF22

Experiment: FOXA1 OE HUMAN GSE49153 CREEDSID GENE 171 UP
